# LJP007 A549 24H-PD-0325901-0.12

Organism: Homo sapiens
Source: Enrichr library LINCS L1000 Chem Pert
Set type: genes differentially expressed after treatment with a drug or compound
Resource: https://clue.io/

Up-regulated or higher (30):
ABLIM1, BTG1, COL4A1, CRYAB, CXCL14, DDAH2, DNAJB2, ERBB2, GDPD5, GLS, GSTA1, IL32, LAMA3, MSMO1, NDRG1, PDCD4, PDLIM1, PLS3, RPL37A, SERPINE1, SFXN3, SLC7A7, SOX4, SULT1A1, SYNGR3,
TCEA2, TRAM2, TUBA1A, VAT1, WDTC1

Down-regulated or lower (28):
- ALDH1A3 (aldehyde dehydrogenase 1 family member A3)
- ARL4C (ARF like GTPase 4C)
- CDC25A (cell division cycle 25A)
- CHIC2 (cysteine rich hydrophobic domain 2)
- COL6A2 (collagen type VI alpha 2 chain)
- DKK1 (dickkopf Wnt signaling pathway inhibitor 1)
- DTL (denticleless E3 ubiquitin protein ligase adapter)
- DUSP4 (dual specificity phosphatase 4)
- GCLC (glutamate-cysteine ligase catalytic subunit)
- IGF2BP3 (insulin like growth factor 2 mRNA binding protein 3)
- IL1R2 (interleukin 1 receptor type 2)
- ITM2A (integral membrane protein 2A)
- MLPH (melanophilin)
- MMP9 (matrix metallopeptidase 9)
- NIBAN1 (niban apoptosis regulator 1)
- NPY (neuropeptide Y)
- NR2F1 (nuclear receptor subfamily 2 group F member 1)
- ODC1 (ornithine decarboxylase 1)
- PRKCH (protein kinase C eta)
- PTGDS (prostaglandin D2 synthase)
- RFC2 (replication factor C subunit 2)
- RGS1 (regulator of G protein signaling 1)
- RGS2 (regulator of G protein signaling 2)
- SLC35F2 (solute carrier family 35 member F2)
- SOX9 (SRY-box transcription factor 9)
- SPRY2 (sprouty RTK signaling antagonist 2)
- TMEM158 (transmembrane protein 158)
- WT1 (WT1 transcription factor)
